TYRPHOSTIN-46
Homo sapiens, Enrichr library LINCS L1000 Chem Pert Consensus Sigs

Set type: genes differentially expressed after treatment with a drug or compound
Resource: https://maayanlab.cloud/sigcom-lincs/#/Download

Up-regulated or higher (246):
ACTA1, ADH1B, ADIRF, AKAP1, AMACR, AMMECR1, ANK2, ANKRD10, AP2B1, APOD, AQP1, ASS1, ATP6V1D, BANK1, BCL6, BUB1, C4BPA, CA2, CACNB2, CALM3, CAMK2G, CAV1, CBX1, CBX7, CCDC86,
CCNA2, CD19, CD1C, CD99, CDC20, CDC25B, CDC50A, CDK2, CEACAM5, CELF1, CEP55, CHD8, CILP, CKB, CLDN3, CLNS1A, CLP1, COA4, COL15A1, COL6A1, COL6A3, CPE, CR2, CRKL, CRYAB,
CSTF2T, CTSV, DCLK1, DCPH1, DEPTOR, DEXI, DIAPH2, DLGAP5, DNAJA3, DNMT3B, DPT, EDNRB, EDRF1, EFHD1, EFHD2, EGR2, EGR3, EIF4G1, ELOVL5, ENDOD1, ENO2, ENPP2, EPHA4, EPS8, ESRP1,
FADD, FASTKD5, FCER1A, FEN1, FN1, FNBP1, FOXA1, FOXG1, FUS, FZD5, GABBR2, GEM, GJA1, GPNMB, GPR37, GREB1, GSPT2, GSTT1, GYS1, HHEX, HIC2, HILPDA, HLA-DQB1, HMGCS1, HNMT,
HOPX, HOXC6, HPGD, HSPB8, IGFBP2, IGFBP4, IGFBP5, IMPA2, IPO13, IRS2, ITGA7, ITPR1, KCTD12, KLHL21, KPNA2, KRT19, LAPTM4B, LCK, LCP1, LGALS3, LIPG, LMNB2, LMO3, LPCAT1, LPP,
LRIG1, MAGED1, MAGEF1, MAN1C1, MAOA, MAOB, MAPK1, MAT2A, MED17, MELK, MIPEP, MKNK1, MMP12, MRPS2, MS4A1, MT1E, MUC4, MYBL1, MYBPC1, NACC2, NEK2, NELFB, NFATC3, NGRN, NMB,
NPIPB3, NRN1, NUP85, PACSIN3, PAK1, PALLD, PANX1, PARM1, PBXIP1, PDZK1, PEA15, PEG10, PFKP, PGAM1, PHLDA2, PKM, PLAU, PLPP1, POLR2K, PPIF, PPL, PPP3CB, PRC1, PRDX1, PRDX2,
PRPF19, PRSS12, PTGER4, PTGS2, PUF60, RAD23B, RALGDS, RANBP1, RASSF4, RBPJ, RCAN2, RHOBTB3, RNASE1, RNASE6, RORA, RUFY3, SC5D, SCGB1D2, SELENOP, SELL, SERPINE2, SERPINF1, SERPINI1, SETD5, SFTPB,
SFTPC, SKP2, SLBP, SLC19A2, SLC25A4, SLC39A6, SLC46A3, SLC6A8, SMCO4, SMPDL3A, SNTB1, SORD, SORL1, SPARCL1, SPINK2, SPON1, SPTSSA, STAP1, SUV39H1, SYBU, TBC1D4, TENT5A, TFF3, TGFBR3, THAP12,
TJP2, TM7SF2, TMT1A, TNC, TOP2A, TOX3, TRAF4, TRIP6, TTC39A, TUBB2A, TUBB3, TUBB4B, TUBB6, UGP2, VAMP1, WASL, WDR45B, ZBTB16, ZBTB18, ZNF12, ZNF318

Down-regulated or lower (245):
SLC25A14, HNRNPL, RBP4, FOXF1, MECOM, GNG11, S100A9, PRKCA, PI3, NELL2, STMN2, DNAJB1, RBP1, ODAM, DNAJB9, YPEL5, SOX11, EVI2A, LILRA4, LYZ, DRAM1, NFE2L2, ARG1, GNAI1, ID1,
CYB561, THBS1, ATP2B1, BMP6, RGS1, AKR1B1, NT5C2, ANAPC13, ATF4, ID3, TBC1D9, PEG3, FSD1, EIF1AY, WIF1, FXYD5, NUTF2, WTAP, RFX5, PDCD4, GLTP, CFB, STOM, RGS10, SLPI,
ANXA1, SRC, SQOR, ZNF217, EPB41L1, TMEM45A, PSPH, TGM2, COMMD3, PLSCR3, RARRES1, TFAP2A, SRGN, SPRR3, TDP2, CYTL1, ICAM2, ABCG1, RBM34, DHRS3, NNMT, DCHS1, PENK, PLPP2, RELN,
CLIC5, IFRD1, RNF10, EIF2S3, CRISP3, IFRD2, CHST15, TLE4, RABAC1, SH3BGRL3, HAMP, TSPAN4, DYNLT1, ALDH2, PSCA, OLR1, ZNF423, MCTP1, APLP1, LAMB1, LCN2, DACH1, TGFB1, ASAP2, HERPUD1,
MGLL, APH1A, DDIT4, SLC7A11, RHOBTB1, USP3, SLC25A37, GPX2, MT1F, TXNDC15, VNN1, PERP, MUC5AC, IFI35, PDZD2, TGFB1I1, SDC1, SCD5, PRAME, FTH1, CTSS, SPOCK2, PGLS, FBN2, NSG1,
CRIPT, PLAUR, CDH2, STXBP2, ACYP2, WASHC4, ANXA3, SPATS2, C3AR1, LRRC49, EHBP1, SULF1, SHB, REEP5, ISL1, PODXL, CTSZ, PDIA6, SRPRB, MN1, ATP1B3, BET1, DKK3, BGN, TGM1,
TPM4, MEIS1, UBE3B, TPM2, AP3S1, ZNF586, PRPF39, LXN, PPOX, SYNDIG1, HEBP2, IVNS1ABP, PPP3R1, TH, SCG5, DBN1, EPS8L2, PROM1, CASP2, STK10, EGR1, KCNN4, SSR4, CRISPLD2, F2RL1,
CHRNA3, FOXC1, CKAP4, SLC26A2, FNBP1L, OAS1, SLC47A1, STT3A, DLGAP4, CSGALNACT1, JUNB, LTBP1, ADGRG6, ALDH3B1, LYPD1, RHBDF2, PRB3, CLINT1, GGH, EIF5A, PRSS21, IRF1, TAX1BP3, DERL2, YIPF5,
TAPBP, PLAC8, CEMIP, LTA4H, ELANE, ERAP1, NDEL1, C5AR1, LAMP5, ATP9A, AKR1B10, ROBO1, UBE2B, LOXL2, SIK1, ALDH3A1, TRIM16, CLIC1, L1CAM, TM4SF1, IGFBP6, PRR4, MFAP3L, MPO, PLAT,
UCHL1, SORBS3, SNCA, SMAD6, CYTIP, HSPA13, COPG1, SPRR2B, FZD10, FNDC3B, COL5A1, SLURP1, PFKFB3, PARP12, TSPO, POGLUT2, HIGD2A, NR2F1, KRT81, POLR2I
